# CPC012 A375 6H-BRD-K87909389-10.0

Organism: Homo sapiens
Source: Enrichr library LINCS L1000 Chem Pert
Set type: genes differentially expressed after treatment with a drug or compound
Resource: https://clue.io/

Up-regulated or higher (148):
ABCE1 ACE2 ACOX1 ACSF2 ADCK2 ADCY9 ADSL AGER AKAP13 AKTIP ALMS1 ANGEL2 APOBEC3A APOOL ARHGAP19 ASCC1 ASCL1 ASRGL1 ASS1 ATOSB ATXN2L BABAM2 BAX BCAR3 BCKDHB
BCL6 BCL7B BTG4 C6orf120 CAPN3 CAPN9 CASQ2 CBLL1 CCDC7 CCL27 CCL4 CCND2 CCR1 CDH6 CDKL3 CIB2 CLCNKB CLOCK COCH COX7C CPA2 CPNE6 CPSF7 CROCCP3 CYP1A2
CYTH1 DCAF11 DDAH1 DECR2 DNASE2 DNPH1 DOCK2 DOCK6 DPT DPY19L2P2 DRD1 DYNC1LI2 EHBP1 EID1 FAM30A FEN1 FGF14 GART GNG5 GNS GTF2H3 GYG1 HBS1L HSPA1L IFNA10
IFT81 IGF2R IGFALS IGSF3 IL17RC IL27RA ITGA8 ITIH4 KARS1 KAZN KCNJ3 KIF22 KLHL28 KLK13 KLRK1 KNOP1 KRT5 LHCGR LILRA6 LIMCH1 MACO1 MAP3K7 MAPRE3 MARF1 MRAS
MSX1 MYCBP NFIL3 NOS2 NOTCH2 NPAS1 NR3C1 NR3C2 NR4A3 NRSN2 NRTN OGT OLFM1 OLFML2B PHC1 PLXNB2 PROM1 PRPF18 PRRG1 PTMA RAMP2 RIPOR1 RPA1 RREB1 RRN3
SEC63 SHTN1 TAF1D TAX1BP3 TG TGFB2 TGM2 TIMM44 TM4SF1 TMEM156 TMEM158 TNFRSF25 TRIM46 TRPM3 WDR59 WFDC8 XIST XK ZBTB24 ZKSCAN4 ZNF444 ZNF493 ZNF512B

Down-regulated or lower (355):
RXYLT1, DAG1, GNAI3, CDC25B, BBS9, CDCP1, ANO2, C3, FUT7, CAMK1G, ABCF1, FTCD, GNA12, FOXG1, CWH43, HFE, CCR9, DSG3, DDX41, CASP3, ACTL8, ANGPTL2, ARG2, DAP, ARHGAP25,
CASP10, GALNT7, ZNF175, AKR1B10, HSD17B11, ACAP1, METRN, LYRM1, CCHCR1, DCPS, NPEPL1, RFX5, ASMTL-AS1, PSPH, DDX39A, LIPA, NOSIP, LHX1, ZNF586, DCLK2, ARHGAP17, ASXL1, FGF21, CDH1, DNAL4,
CRHR1, CERS6, GUCA1A, DICER1, GNPDA1, SYP, CD59, CD84, CDV3, FOXC2, DAB1, PSMD2, HLA-C, HOXD10, CTF1, AUP1, CCNT2, FZD8, TMCO1, GFER, ACAT1, BMAL2, CCT6A, AGRP, CCDC33,
DCP1A, CSNK1G1, HAS1, IPO9, COL5A1, DPYSL4, MAP2K5, ENSA, DUSP1, DHRS7, TSR3, TRMT5, SKIC2, OSGIN1, DAAM1, HIKESHI, SGCB, SLC35A1, BCR, ARPC2, AKAP13, GPR50, GDNF, FAM162A, DDX4,
ZNF783, RAB11FIP2, JPT2, DCAF8, PARP1, ATP6AP2, CYB5A, PHGDH, EDNRB, CD2BP2, ARIH2, NREP, ZNHIT2, MAPKAPK2, CYP3A43, CCND3, GNG11, ALX3, INAVA, DHX9, CBFB, IQGAP1, APEH, ABRAXAS2, HEG1,
DARS1, AKT3, HSP90B1, GPHN, AMDHD2, GALNS, GGA1, ENTREP3, ASB1, CAPRIN1, CALCA, CREB3L2, STAT3, SCP2, MIA2, JMJD6, FN1, MELK, SFN, CRIM1, GAGE1, COL6A1, RECK, DNAJA4, ABCA6,
CASP6, PAXBP1, ARSL, CSF3, ARSD, DNAJC2, EGFR, CD163, FGFR2, AASS, FKBP4, HDC, CSTB, A1CF, ADCY10, EPB41L2, ELAC1, RPN1, GJB1, HSPH1, ATP2B4, CD6, DMP1, STAT5B, CEP68,
KRT14, COL8A1, IPO13, DEPDC5, EGFL6, FLOT1, ADAMTS2, PCM1, EXO5, GLUL, ARL1, AHSP, COL11A2, ABCA5, FCGBP, FBXO38, CD63, COPS7A, EXOSC7, BHLHE40, KAT6A, APOM, DDX19A, ATXN7L1, EED,
DNAJA3, AUH, KHDC4, DNAI2, HROB, DCN, DHRS2, DHPS, CYP4A11, ATP6V1C1, DTYMK, FLAD1, ARID5B, BCAN, PSME4, BCAT2, CSTF2T, CFLAR, FFAR3, CPOX, PSEN2, CREBZF, DPYSL3, BUD31, NUS1P3,
ANKRD10, CD86, BNIP3L, KLHL21, FLNB, AMACR, CALM1, ELOVL5, ABCC3, GOSR2, HCG4B, ACTB, CYP27B1, EPO, DHX34, HLA-E, ELF5, AP3S2, FAM149A, BMS1, CCN2, GNAZ, OXA1L, DOC2B, AQR,
ALOX12, DMAC2L, AICDA, FBXW4, CDKN1C, ARGLU1, CYLD, HKDC1, PFKL, HAND2, DAXX, GBX2, ABCA1, DERA, COL9A2, FDFT1, HDGFL3, CPD, AFDN-DT, MTERF3, CYP46A1, CPM, RHOV, DUS1L, MNAT1,
SESN1, KIF14, BTG3, PPAT, ABCD2, BAP1, GINS4, USP6NL, USP1, DOK5, CEP85, BSPRY, GIPC2, CREBBP, CLK4, FPR3, PLAAT1, GNAL, CSH1, ADH5, B3GALNT1, HR, DBI, DCTD, APLP2,
CALU, JADE2, PTK2B, EML3, TCAF1, GTF3C5, CAMKK2, LSM14A, P4HTM, ASMT, ARL6IP1, CARMIL1, SH3BP5, ICAM1, CCL5, GULP1, ARHGAP44, GSK3A, ADGRL4, ACAA1, MYRF, FFAR2, PUDP, CCDC40, ANP32A-IT1,
GK, COPZ2, IGSF9B, AQP4, BCAS1, CHI3L1, PRDX6, AOC4P, GLDC, GRB10, ANXA5, CTSD, AURKA, AIMP1, CPSF1, CTRL, DDIT4, KLF9, AIDA, WASHC5, IGHM, CCT8, GALNT2, CDC42BPA, DSG2,
DALRD3, CCNL1, RAB3GAP1, CLU, DNALI1
